Organism: Homo sapiens
Source: Harmonizome dataset Tahoe Therapeutics Tahoe 100M Perturbation Atlas
Set type: drug perturbation
Association: gene-drug perturbation associations by differential expression of gene following drug perturbation
Measurement: gene expression by RNA-seq

Increased expression (100):
- CXCL8 (C-X-C motif chemokine ligand 8)
- COL6A3 (collagen type VI alpha 3 chain)
- TRIO (trio Rho guanine nucleotide exchange factor)
- IGFBP3 (insulin like growth factor binding protein 3)
- ERRFI1 (ERBB receptor feedback inhibitor 1)
- VIM (vimentin)
- UBC (ubiquitin C)
- MYH9 (myosin heavy chain 9)
- TM4SF1 (transmembrane 4 L six family member 1)
- AKAP9 (A-kinase anchoring protein 9)
- TMEM158 (transmembrane protein 158)
- ATP13A3 (ATPase 13A3)
- SOD2 (superoxide dismutase 2)
- RAB1A (RAB1A, member RAS oncogene family)
- CDH13 (cadherin 13)
- FMNL2 (formin like 2)
- HSP90B1 (heat shock protein 90 beta family member 1)
- HYCC1 (hyccin PI4KA lipid kinase complex subunit 1)
- HELZ (helicase with zinc finger)
- SDC4 (syndecan 4)
- LOX (lysyl oxidase)
- TMSB10 (thymosin beta 10)
- PLAUR (plasminogen activator, urokinase receptor)
- GFPT1 (glutamine--fructose-6-phosphate transaminase 1)
- FNDC3B (fibronectin type III domain containing 3B)
- PRRC2C (proline rich coiled-coil 2C)
- LAMC1 (laminin subunit gamma 1)
- MAP2K1 (mitogen-activated protein kinase kinase 1)
- IL6 (interleukin 6)
- STC1 (stanniocalcin 1)
- EIF1 (eukaryotic translation initiation factor 1)
- ITGA5 (integrin subunit alpha 5)
- WSB1 (WD repeat and SOCS box containing 1)
- S100A9 (S100 calcium binding protein A9)
- UGCG (UDP-glucose ceramide glucosyltransferase)
- ANXA5 (annexin A5)
- ARFGEF2 (ARF guanine nucleotide exchange factor 2)
- YME1L1 (YME1 like 1 ATPase)
- JARID2 (jumonji and AT-rich interaction domain containing 2)
- LOXL2 (lysyl oxidase like 2)
- SBF2 (SET binding factor 2)
- COPA (coat protein complex I subunit alpha)
- HOOK2 (hook microtubule tethering protein 2)
- WASF2 (WASP family member 2)
- GAPDH (glyceraldehyde-3-phosphate dehydrogenase)
- SEC31A (SEC31 homolog A, COPII component)
- WDFY2 (WD repeat and FYVE domain containing 2)
- MSN (moesin)
- SPARC (secreted protein acidic and cysteine rich)
- SPAG9 (sperm associated antigen 9)
- RICTOR (RPTOR independent companion of MTOR complex 2)
- HILPDA (hypoxia inducible lipid droplet associated)
- CLASP1 (cytoplasmic linker associated protein 1)
- CAP1 (cyclase associated actin cytoskeleton regulatory protein 1)
- RAP1B (RAP1B, member of RAS oncogene family)
- SAMD4A (sterile alpha motif domain containing 4A)
- SND1 (staphylococcal nuclease and tudor domain containing 1)
- SPSB1 (splA/ryanodine receptor domain and SOCS box containing 1)
- LMAN1 (lectin, mannose binding 1)
- MARCHF6 (membrane associated ring-CH-type finger 6)
- MORF4L2 (mortality factor 4 like 2)
- MACF1 (microtubule actin crosslinking factor 1)
- CD55 (CD55 molecule (Cromer blood group))
- TFPI2 (tissue factor pathway inhibitor 2)
- ESYT2 (extended synaptotagmin 2)
- OPTN (optineurin)
- GOLGA2 (golgin A2)
- UBE2D3 (ubiquitin conjugating enzyme E2 D3)
- MANF (mesencephalic astrocyte derived neurotrophic factor)
- FNBP1L (formin binding protein 1 like)
- SCARB2 (scavenger receptor class B member 2)
- CALU (calumenin)
- MMP12 (matrix metallopeptidase 12)
- EEF2 (eukaryotic translation elongation factor 2)
- RPS6 (ribosomal protein S6)
- EMP1 (epithelial membrane protein 1)
- ERC1 (ELKS/RAB6-interacting/CAST family member 1)
- FNBP4 (formin binding protein 4)
- USP9X (ubiquitin specific peptidase 9 X-linked)
- HM13 (histocompatibility minor 13)
- CALR (calreticulin)
- RPS13 (ribosomal protein S13)
- NCOR1 (nuclear receptor corepressor 1)
- HMGA2 (high mobility group AT-hook 2)
- WTAP (WT1 associated protein)
- LDHA (lactate dehydrogenase A)
- SRGAP1 (SLIT-ROBO Rho GTPase activating protein 1)
- ASAP1 (ArfGAP with SH3 domain, ankyrin repeat and PH domain 1)
- SEPTIN9 (septin 9)
- MAP4K5 (mitogen-activated protein kinase kinase kinase kinase 5)
- AFAP1 (actin filament associated protein 1)
- OGA (O-GlcNAcase)
- ASH1L (ASH1 like histone lysine methyltransferase)
- NEDD4 (NEDD4 E3 ubiquitin protein ligase)
- USO1 (USO1 vesicle transport factor)
- MIS18BP1 (MIS18 binding protein 1)
- DTNA (dystrobrevin alpha)
- SRRM2 (serine/arginine repetitive matrix 2)
- NDEL1 (nudE neurodevelopment protein 1 like 1)
- PCMT1 (protein-L-isoaspartate (D-aspartate) O-methyltransferase)

Decreased expression (100):
MT2A HNRNPA2B1 CD44 CALD1 MEF2A MAP1B ITGB1 ITFG1 HSP90AA1 MT1X TGFBI SEMA5A NUCKS1 CAV1 DCBLD2 PRELID2 STAT1 FBXL7 ACTR2 PDLIM5 MTPN DPYD SERPINE1 EXT1 PLOD2
TBC1D5 KMT2E RERE VPS13B LRBA RRBP1 ZNF395 TFPI IGFBP7 SMYD3 GSE1 POTEF SMAD3 JAG1 TPM4 ARB2A GBE1 RNF24 ROS1 PTPN1 RBFOX2 RAD51B RPL37 LPP LCORL
DHX29 WNT5A YWHAZ ANKRD12 PDIA3 TANK SIL1 TANC2 EGFR MTERF1 SNAP25 IARS1 HSPA5 BSG ATRX ENO1 FAT1 SPDYA MRTFA GLIS3 MBNL1 CAPZA2 ITGA3 ZNF736 KCNE4
PRIM2 ADAMTS6 SUGCT COX4I1 WDPCP ZMYND8 ANKRD33B PALLD HMGB1 FER AFF3 RNF130 ASCC3 PRKDC TFG SKAP2 PTPN14 DOCK7 NFE2L2 ZEB1 FAF1 IFRD1 MXD1 ERC2 PSMD1

Gene set: Atazanavir (sulfate)_SW 1088
Atazanavir (sulfate) perturbation in SW 1088 cell line (Tahoe Therapeutics)
